# CPC008 PC3 24H-ncgc00182361-01-10.0

Organism: Homo sapiens
Source: Enrichr library LINCS L1000 Chem Pert
Set type: genes differentially expressed after treatment with a drug or compound
Resource: https://clue.io/

Up-regulated or higher (42):
- ZNF329 (zinc finger protein 329)
- SMC1A (structural maintenance of chromosomes 1A)
- AMZ2 (archaelysin family metallopeptidase 2)
- HLF (HLF transcription factor, PAR bZIP family member)
- PMM2 (phosphomannomutase 2)
- AKT1 (AKT serine/threonine kinase 1)
- RBMX (RNA binding motif protein X-linked)
- KHSRP (KH-type splicing regulatory protein)
- FN1 (fibronectin 1)
- PTK2B (protein tyrosine kinase 2 beta)
- ASXL2 (ASXL transcriptional regulator 2)
- ALDOB (aldolase, fructose-bisphosphate B)
- CDKN2D (cyclin dependent kinase inhibitor 2D)
- DTL (denticleless E3 ubiquitin protein ligase adapter)
- CDHR1 (cadherin related family member 1)
- ARIH2 (ariadne RBR E3 ubiquitin protein ligase 2)
- PLEKHH3 (pleckstrin homology, MyTH4 and FERM domain containing H3)
- ABR (ABR activator of RhoGEF and GTPase)
- DIPK2B (divergent protein kinase domain 2B)
- HEBP1 (heme binding protein 1)
- POLD4 (DNA polymerase delta 4, accessory subunit)
- AKAP9 (A-kinase anchoring protein 9)
- C6orf62 (chromosome 6 open reading frame 62)
- BCAT2 (branched chain amino acid transaminase 2)
- CDC40 (cell division cycle 40)
- ADH5 (alcohol dehydrogenase 5 (class III), chi polypeptide)
- GAS2 (growth arrest specific 2)
- HOMER2 (homer scaffold protein 2)
- CAPZA2 (capping actin protein of muscle Z-line subunit alpha 2)
- APEH (acylaminoacyl-peptide hydrolase)
- ERG (ETS transcription factor ERG)
- BBS4 (Bardet-Biedl syndrome 4)
- SYNGR3 (synaptogyrin 3)
- DNASE1L1 (deoxyribonuclease 1 like 1)
- EDEM3 (ER degradation enhancing alpha-mannosidase like protein 3)
- AP1M2 (adaptor related protein complex 1 subunit mu 2)
- SZRD1 (SUZ RNA binding domain containing 1)
- H2AC11 (H2A clustered histone 11)
- HLTF (helicase like transcription factor)
- HADHA (hydroxyacyl-CoA dehydrogenase trifunctional multienzyme complex subunit alpha)
- BGN (biglycan)
- ATXN10 (ataxin 10)

Down-regulated or lower (27):
CALU, GPR161, CA4, ALDH9A1, ZNF10, MAPKAPK2, CASP10, NRP1, ITGA5, FAM13B, FOXG1, ZWINT, ALDOA, NPAS1, ZWILCH, SPAG7, DDB1, CLEC1B, BHLHE40, NRSN2, NTRK2, CLPP, ARHGAP35, DUSP3, TRIM2,
HDAC6, AMACR
